Ezh2 KO mouse GSE20054 sample 542
Mus musculus, Enrichr library Gene Perturbations from GEO

Study: GSE20054
Set type: genes differentially expressed after knockdown, knockout, mutation or overexpression of the named gene
Resource: http://www.ncbi.nlm.nih.gov/geo/

Up-regulated or higher (287):
2410006H16Rik, 2810025M15Rik, AI256396, Akr1b1, Arhgdib, Arl3, Atp5f1d, Atp5mc3, Atp5me, Atp5mf, Atp5mk, Atp5pd, Atp5pf, Atp6v1f, Aurkaip1, Banf1, Bex1, Bex3, Bicc1, Birc5, Calr, Card19, Cav1, Cbr3, Cbx6,
Ccl2, Ccl7, Ccnd1, Cd24a, Cd9, Cdk1, Cdkn2b, Cebpb, Cebpd, Cenpm, Ckb, Clcn5, Clu, Col4a1, Col4a2, Coq7, Cotl1, Cox14, Cox4i1, Cox6a1, Cox7a2, Coxfa4, Crabp1, Creld2, Crlf1,
Cst3, Cuta, Cxcl12, Cyb5a, Cyb5r3, Ddah2, Dek, Dlk1, Dmrta2, Dnajc15, Dynlrb1, Edf1, Efemp1, Efemp2, Eid1, Eif3i, Elob, Eno1b, Eps8, Etfa, F3, Fam98b, Fbxo2, Fen1, Fhl1,
Fkbp8, Foxg1, Fst, Fstl1, Fth1, Fxyd5, Galk1, Galnt18, Gar1, Gas1, Gata3, Gcat, Gcsh, Gltp, Cycs, Gm10335, Gm12191, Gm13430, Gm5805, Gm7334, Gnb2, Gng12, Gps1, Gpx1, Gstm5,
Gstp1, H2-K1, H2ac23, H2ax, H2az1, H2az2, H2bc13, H2bc4, H4c3, Hcfc1r1, Hmga1b, Hmgn1, Hmgn2-ps1, Hoxb13, Hoxd13, Hpcal1, Hpf1, Hsp90ab1, Hspa5, Hspb1, Hspb6, Id1, Igfbp6, Il1rl1, Irs1,
Itm2a, Kif22, Kpna2, Laptm4b, Ldhb, Lgals3, Lig1, Litaf, LOC100048552, LOC100504949, Lsm2, Lsm4, Lxn, Ly6a, Ly6c1, Macroh2a1, Magoh, Man2a1, Manf, Map1lc3a, Marcksl1, Mcm7, Mcrs1, Mgp, Pfn2,
Mrfap1, Mrpl14, Mrps18a, Mrps34, Mt1, Mt2, Mtx2, Naa38, Naxe, Ndn, Ndufa1, Ndufa8, Ndufb10, Ndufb11, Ndufb7, Ndufb9, Ndufc1, Ndufv1, Nicol1, Nme2, Nrep, Nrn1, Nrp1, Nsfl1c, Nsg1,
Oaz1, Oaz1-ps, Olfml3, Osr1, Pcbp1, Pcolce, Pdk3, Pdpn, Phpt1, Pigp, Pitx2, Pkig, Plagl1, Plin2, Polr2f, Polr2g, Ppdpf, Prdx5, Prl2c2, Prrx2, Psenen, Psma7, Psmb4, Psmb6, Psmd3,
Ptgis, Ptgs2, Ptma, Ptn, Ptx3, Pmp22, Raet1a, Ranbp1, Rbp1, Rpa3, Rpl10a, Rpl18a, Rpl22l1, Rpl27, Rpl28, Rpl32, Rpl36, Rpl36a, Rpl5, Rps10, Rps11, Rps15, Rps23, Rps5, Rps6-ps2,
Rps7, Rps8, S100a10, S100a4, S100a6, Scara3, Sdc4, Selenoh, Selenow, Serpina3g, Serpine2, Sfr1, Sfrp2, Sgk1, Spp1, Skp1, Slc25a1, Slc25a4, Slco4a1, Slit2, Smoc2, Snhg6, Snrpd1, Snrpe, Snrpg,
Spcs3, Srsf9, Steap1, Stk24, Stmn1, Stub1, Sumo2, Syce2, Taf10, Tbca, Tbcb, Tceal9, Tecr, Tes, Tgfbi, Timp2, Timp3, Tinagl1, Tle5, Tm4sf1, Tmem176b, Tmem98, Tomm6, Trip6, Trmt112,
Tsc22d1, U2af1, Ube2c, Uchl1, Uqcc2, Uqcr11, Uqcrfs1, Uqcrh, Vax2, Vcp, Ywhae, Zdbf2

Down-regulated or lower (313):
2310076G05Rik, Abracl, Acot10, Acot9, Acsl5, Acta2, Actg2, Actn1, Actn4, Actr3, ADSS, Akap12, Aldh1l2, Aldoa, Angptl2, Ank, Ano6, Anxa1, Anxa3, Arl5a, Arpc5, Dok1, Asah1, Asns, Atf4,
Atf5, Atp1b3, Atp6ap1, Atp6ap2, Axl, B4galt1, Bag1, Bag2, Baz1a, Bcat1, Bgn, Bok, Bzw1, C78339, Cald1, Calm2, Capn2, Cavin2, Cbfb, Ccdc80, Ccn1, Ccn2, Ccn4, Ccng1, Cct5,
Cd44, Cd81, Cdc42ep3, Cdh11, Cdipt, Cdk8, Cfl2, Chordc1, Clic1, Clic4, Cnih1, Cnn1, Cnn2, Cnn3, Col18a1, Col1a1, Col1a2, Col3a1, Col5a1, Col5a2, Col6a1, Col6a2, Col6a3, Colgalt1, Cop1,
Crispld2, Crtap, Csf1, Csrp1, Csrp2, Cstb, Cth, Ctsd, Ctsz, Cyb5r1, Ddit4, Degs1, Denr, Dhx15, Dpysl3, Dstn, Dynlt3, Eef1b2, Eef1g, Eif3c, Eif3d, Eif4ebp1, Erdr1x, Esyt1, Ezh2,
Fam91a1, Fam98a, Fat1, Fbln5, Fbn1, Fermt2, Fhl2, Filip1l, Fkbp10, Fkbp1a, Fkbp9, Flna, Flrt2, Fn1, Fndc3b, Frmd4a, Frmd6, Gadd45g, Gars1, Gask1b, Gdi2, Ghitm, Glipr2, Gm13363, Gm14419,
GM20253, Gm6402, Gm8894, Gnb1, Gng10, Gng11, Gnl3, Gpi1, Gpr176, Gpx8, Grem2, Grn, Gsn, Gsto1, Hax1, Hexa, Hoxc4, Hoxc8, Hprt1, Hsd17b12, Htra1, Iars1, Ifi30, Igfbp5, Igfbp7,
Ilk, Itgb1, Itm2b, Itpripl2, Jdp2, Kdelr2, Kdelr3, Lamp2, Lamtor3, Laptm4a, Lce1h, Ldha, Lgals9, LHFP, Loxl2, Loxl3, Lpl, Lrrc15, Lrrc8a, M6pr, Map2k1, Mcub, Mdfic, Mgll, Mir100hg,
Mmp14, Morf4l1-ps1, Morf4l2, Msn, Psap, Mthfd2, Myadm, Myh9, Myl9, Nadk, Nae1, Nars1, Ndufs2, Nexn, Niban2, Nnmt, Myc, Nop58, Npc2, Nptn, Nradd, Nsun2, Nudt4, Nup37, Odc1,
Pacsin2, Pcdh19, Pcolce2, Pdgfc, Pdgfrb, Pdia5, Pgam1, Pgk1, Pgrmc1, Phc2, Phgdh, Phlda3, Picalm, Piezo1, Pisd-ps1, Plk2, Postn, Ppic, Prss23, Psat1, Psmd8, Psph, Lars1, Pxdn, Rars1,
Rasa1, Rbms1, Rexo2, Rheb, Rhoa, Rhob, Rhoc, Rhoq, Rnase4, Rpl39l, Rpn2, Rps18-ps6, Rps3a1, Rrm1, Rsl1d1, Rsu1, Sap18b, Saraf, Sars1, Scpep1, Selenom, Serpinb6a, Serpine1, Serpinf1, Serpinh1,
Sh3bgrl, Sh3bgrl3, Sh3glb1, Sh3kbp1, Shmt2, Siglecg, Slc20a1, Slc3a2, Slc6a8, Slc7a5, Smim15, Snai2, Snx7, Sparc, Sprr2k, Srf, Srp54a, Srp72, Ssr3, Taf9-ps, Tagln, Tars1, Tceal8, Tcl1b3, Tcp1,
Tex30, Tfpi, Tgfb1i1, Tgfb3, Thbs1, Thbs2, Thy1, Timm17a, Timm8a1, Tmed9, Tmem126a, Tnc, Tnnt2, Tns3, Tpi1, Tpm2, Tpm4, Trib3, Tubb6, Uba3, Ube2d3, Unc5b, Uqcrc1, Utp4, Vamp8,
Vbp1, Vcl, Vdac3, Vgll3, Vmp1, Vti1b, Washc5, Wdr1, Wnk1, Wsb2, Yap1, Znhit6, Zyx
